Set: LJP005 MCF7 24H-trametinib-0.12
Species: Homo sapiens
Database: Enrichr library LINCS L1000 Chem Pert
Set type: genes differentially expressed after treatment with a drug or compound
Resource: https://clue.io/

Up-regulated or higher (37):
- ID1 (inhibitor of DNA binding 1)
- EPAS1 (endothelial PAS domain protein 1)
- SLC7A7 (solute carrier family 7 member 7)
- PEG10 (paternally expressed 10)
- GPX3 (glutathione peroxidase 3)
- DACH1 (dachshund family transcription factor 1)
- ARG2 (arginase 2)
- ID3 (inhibitor of DNA binding 3)
- RHOB (ras homolog family member B)
- ABCC5 (ATP binding cassette subfamily C member 5)
- RGS5 (regulator of G protein signaling 5)
- SOCS2 (suppressor of cytokine signaling 2)
- WASHC4 (WASH complex subunit 4)
- MGP (matrix Gla protein)
- ADGRF5 (adhesion G protein-coupled receptor F5)
- BLNK (B cell linker)
- CD24 (CD24 molecule)
- TM4SF1 (transmembrane 4 L six family member 1)
- CD9 (CD9 molecule)
- ARHGAP29 (Rho GTPase activating protein 29)
- FHL1 (four and a half LIM domains 1)
- RFX5 (regulatory factor X5)
- PERP (p53 apoptosis effector related to PMP22)
- GSTA1 (glutathione S-transferase alpha 1)
- STC1 (stanniocalcin 1)
- TBC1D9 (TBC1 domain family member 9)
- PAN2 (poly(A) specific ribonuclease subunit PAN2)
- GHR (growth hormone receptor)
- SORBS2 (sorbin and SH3 domain containing 2)
- ALDOB (aldolase, fructose-bisphosphate B)
- SLC25A14 (solute carrier family 25 member 14)
- MPPED2 (metallophosphoesterase domain containing 2)
- NHERF1 (NHERF family PDZ scaffold protein 1)
- MS4A6A (membrane spanning 4-domains A6A)
- PRSS8 (serine protease 8)
- PSMF1 (proteasome inhibitor subunit 1)
- KCNJ16 (potassium inwardly rectifying channel subfamily J member 16)

Down-regulated or lower (62):
ADAM12, BCL6, BHLHE40, CCND1, CD200, CLU, COL14A1, DNAJA3, DUSP4, DUSP5, EGR1, EGR2, EGR3, EIF5, EIF5A, FABP5, FBLN1, FGFR1, FLRT2, FZD7, GAS7, GBP1, GDF15, HELLS, HSD17B2,
HSP90AA1, IFITM1, ITGB5, ITM2A, KRT17, LIF, LOXL1, LY6E, MAFF, MYBPC1, NNMT, NRGN, OLFM1, PHLDA2, PLA2G2A, PPARG, PPIF, PSAT1, PTGDS, PTGER4, PTGS2, QKI, RPS4Y1, SCCPDH, SERPINB9,
SERPINE2, SNAP25, SPP1, STAT3, SUV39H1, TFRC, TIAM1, TLCD3A, TNC, TNFAIP6, TUBA4A, TUBB2A
